# CPC006 A375 6H-curcubitacin i-10.0

Organism: Homo sapiens
Source: Enrichr library LINCS L1000 Chem Pert
Set type: genes differentially expressed after treatment with a drug or compound
Resource: https://clue.io/

Up-regulated or higher (67):
ACTL8, ADH5, AK2, ANP32A, ANP32E, AP2S1, APOE, AQP1, ASRGL1, BAP1, BCL2L14, BSPRY, C2CD5, C5, CACNG4, CACNG5, CCKBR, CCL25, CCND1, CDH3, CHD8, CHRNG, COPZ2, CPA4, DICER1,
EI24, ELAC2, ELAVL1, EPOR, FBXL12, FBXO9, FERRY3, FOXC2, FOXRED2, GARRE1, GART, GLP2R, GLRA3, GYS1, HDGFL3, HEMK1, HFE, HLF, HNF4G, HOMER2, HSD17B11, HSP90B1, HSPH1, IGHM, LAP3,
MAIP1, P4HA2, PAGR1, PHGDH, PTK2B, PUDP, RAD50, REG1CP, RHOV, SLC27A3, SYK, TCERG1, TLCD3A, TRIM13, UBE2C, UBQLN2, UTP14A

Down-regulated or lower (40):
KCNK15, SLC22A17, HCN2, SKP1, CCL22, CD207, CCL5, RAC2, APPBP2, HLA-DRA, IDH2, EYA2, LINC01565, DHRS2, TDRD3, ADCK2, HLA-DMA, EHMT1, ENPP1, KCNA3, STAT3, ETF1, CDC14B, AKTIP, APMAP,
POP4, ALDOA, BHLHE40, ASF1A, MSH6, COPB2, ALDH1A2, ISG20L2, CHEK2, FDFT1, LIG3, NPRL2, CARD10, BCL6, CHN2
